CPC014 A549 24H-BRD-K88551539-10.0
Homo sapiens, Enrichr library LINCS L1000 Chem Pert

Set type: genes differentially expressed after treatment with a drug or compound
Resource: https://clue.io/

Up-regulated or higher (121):
ADAMTS8 AGER AGPAT5 ANAPC5 APOA1 APOOL ARHGAP19 ASAP2 ASMTL ATXN2L CCL17 CD40 CDC14A CDC25C CLOCK COCH COX7C CYP1A2 DNAJC6 DNM1L DPT DTX2 EHD2 EID1 ERG28
GABBR2 HACL2 HNRNPA3 HSPA1L HTR3A HUNK HUS1 IDH3A IFNGR1 IFNW1 IGF2R IGFALS IGKC IL22RA1 INVS IQGAP1 ITCH ITGA2B JUN KAT8 KCND3 KCNJ12 KCNJ5 KCNMA1 KIF22
KLHL20 KRIT1 LAMP2 LILRB3 LIMK2 LMO4 LPCAT4 MAP2K2 MEIS3P1 MPP3 MSX1 MT1G MTMR7 MVB12B NAV2 NBR1 NCR3 NFIB NOX4 NPAS2 NPY NR2E3 NRP1 NRSN2 NRTN
NSUN6 NUDT18 OPTN P2RY14 P2RY2 PAH PCMT1 PDE4DIP PLCE1 PNOC PPFIBP2 PPIA PRDM5 PRPF4 PRR14 PTGDR PTMA QKI RAB3GAP2 RBCK1 RBMS3 RETSAT SEC63 SHTN1 SNRPD3
TAF1D TAOK2 TBX10 TBXA2R TCF12 TCF3 TDRD3 TGM1 TGM2 TM4SF1 TM9SF1 UBR7 UCP3 UGDH UMPS WFDC8 WNT7A WSB1 WSB2 XK YRDC

Down-regulated or lower (158):
HEBP1, EHMT1, EML3, GATA3, F11R, GRB10, BMP1, CORO1A, BRCA2, DSG2, EHD1, HPRT1, UTP25, APEH, FAM149A, CHD3, CEP85, CREB1, STAT5B, FGA, DENR, CRB1, CLN3, HFE, CBL,
MELK, APOB, CYP3A5, ARHGAP25, HHEX, CHI3L1, AIMP2, ATRX, PTK2B, DNAJC4, FBXO11, ESRRA, CABIN1, CYLD, ABCA5, CD86, TNFRSF4, EDNRB, USP14, HADH, LRP10, ATP6V1D, BGN, ATP9A, GTF2E2,
ATP5MJ, B3GALT1, JADE2, ABCA6, ADCY1, CACNA1I, ATXN7L1, EXOC3, CENPC, RAB27A, DPYD, BTC, HAND2, CCL5, TFDP1, ELK4, DFFA, IARS2, RHOV, COL9A2, TNFRSF21, JMJD6, ABCF1, CALM1, CASKIN2,
CALML5, DDX19A, BHLHE40, TIMP2, SHB, BCAT2, ADGRB3, PSMC6, NALF2, COMT, HMG20B, FCAR, CNPPD1, HEG1, CFLAR, STK10, AMACR, AUP1, CACYBP, CEP135, TASOR2, PAPPA2, ACTL7A, ASMT, CBFB,
PIK3R3, CEP83, C19orf53, BNC2, HTR3B, SLC25A14, GLI2, CHIC2, BBX, ARID5B, PSMD2, CD8B, DNAJB4, SMNDC1, CCHCR1, METRN, DAXX, ESS2, ZNF586, CNNM1, ASMTL-AS1, SH3BP5, EIF1AX, CTNND1, ASH1L,
FKBP4, FGFR2, CDKL5, ADH5, CDHR1, ANKRA2, CCND3, ADCY2, COPZ2, GFER, EPHA3, CASP3, BAD, CIAO3, SLC25A16, CD84, FDFT1, AMZ2, KLHL21, HIKESHI, ANXA5, APBB2, SKIC2, GOLGB1, SGCB,
CCL19, GNA11, ADCY10, NR1H2, EIF4A1, AGL, RAC2, PHGDH
